LJP006 MDAMB231 24H-mitoxantrone-3.33
Homo sapiens, Enrichr library LINCS L1000 Chem Pert

Set type: genes differentially expressed after treatment with a drug or compound
Resource: https://clue.io/

Up-regulated or higher (137):
ADH1B, NEBL, EGFL6, ACKR1, CFD, GAA, LTBP1, PLS3, MXRA5, ID3, ALDH5A1, SNX10, TKTL1, SLC39A6, LGMN, TMEM45A, ITGAV, RUBCNL, REEP5, DNTT, CAV1, MCUR1, IL13RA2, IL1B, PROS1,
COL3A1, TSPAN13, HTRA1, NTS, AEBP1, CYBA, SEMA5A, PRKAR2B, NLRP2, FHL1, BAALC, GSN, DHRS2, PPIB, IGFBP3, IGHM, CTSK, IFITM1, SGCB, PKIA, MCOLN1, CXCL8, SMYD3, TCF4, XIST,
RELB, CADM1, COL6A2, COL5A2, CD48, SERPING1, ASPN, GPNMB, CAV2, RPL37A, NDUFB2, GSTM3, LAGE3, FABP4, RRAGD, CTTN, FOLR1, PRAME, ASAH1, MAOA, RBP1, HMGN5, KCNJ2, DBI, FZD6,
ACOT7, PTGDS, PON2, GPX3, FABP5, IFI6, EEF1A2, RGCC, ADK, TSPAN7, NGRN, SERPINF1, CLGN, ODC1, PPBP, GGH, RCN2, CDH1, TP53TG1, CLEC7A, ANXA1, RBPMS, RHOQ, NME1, PECAM1,
RBP4, ENPP2, CXCL5, STXBP6, SULF1, NEFL, ACKR3, DNAJC12, HCAR3, COL11A1, GM2A, RGS5, STIMATE, CHAC1, G0S2, CD59, SH3YL1, TFDP2, SEL1L3, CALM1, LRRC15, BACE2, ATP2B1, CXCL13, VWF,
PTP4A2, ST3GAL5, IFI27, GPM6B, LAMP3, EPAS1, ASNS, TTC3, MXD4, TPGS2, ADI1, GAS6

Down-regulated or lower (124):
B4GALT5 ADORA2B TLE1 STX3 SNAI2 IVNS1ABP SFRP1 TM4SF1 IER3 GOLT1B DUSP6 CEACAM6 PIP4K2B KCNN4 CITED2 UGT2B17 KRT18 TCN1 PFKP KYNU CDK7 DUSP4 TLR4 ADNP TIPARP
WEE1 PCNA CHEK2 CYP1B1 EED PHLDA1 NXT1 PUF60 NET1 EZH2 KCTD14 ACSL5 DUSP5 HLA-B ASXL2 JADE2 LTF AURKA FZD7 JMJD6 ARF6 RET ABL1 DNMBP IER5
TBP TRAM2 RBPJ LASP1 VAPB TXLNA GPATCH8 TUBB2A KRT7 CSNK1D DNAJA1 KLK5 TUBB3 IER2 CDC42EP3 SGK1 ARHGEF2 MYC ENC1 CALML5 CRISP3 TOP2A PUM1 TOMM70 MELK
IMPA2 TUBB4B RBM15 RNMT NOTCH2 CEACAM5 NUP62 SINHCAF SLC16A3 CANT1 ADRB2 SH3BP4 ELOVL6 MYO10 SOX9 YTHDF1 SETD5 NKX3-1 DNAJA3 SPRY2 UGCG DNAJB1 CST1 CDC20 SMAD7
DDIT4 FHL2 LBR ETNK1 PHLDA2 KIF2C FOXJ3 KCTD5 TIMM9 KEAP1 TBC1D4 NDC80 CDC25B FOSL1 TUBA4A PTX3 BAG3 GALE ATP1B1 TMPO MAFF CCNA2 NFKBIA BEX1
